# DOT1L DELETION MOUSE GSE25911 CREEDSID GENE 455

Organism: Mus musculus
Source: Enrichr library TF Perturbations Followed by Expression
Set type: genes differentially expressed after knockdown, knockout, mutation or overexpression of the named gene
Resource: http://www.ncbi.nlm.nih.gov/geo/

Up-regulated or higher (220):
Pnpla7 H1f4 Snhg3 Cenpv Olfm4 Scp2 Marveld1 Actb Prom1 Eif3i H2bc13 Arhgdib Pglyrp1 Rhob Trub2 Elane Hmgb2 Rps28 Setdb1 Cd47 H1f0 Dgat1 Surf4 Sorl1 Tmem245
Pla2g6 Cdc42bpg Lcp1 Cap1 H3f3b S100a9 Ncf1 Ltf Tyw5 H3c10 Cd52 Cndp2 Bnipl Fam117a Hsd11b1 Sash3 Mpeg1 Oip5 Msn Tuba1b Tigd3 Clptm1l Idh1 Ube2c Cwc15
Tusc1 Pfn1 Prdx5 Rps17 Eif4a3 Fbxl14 Brd4 Gabarap Sat1 Ldha Cxcr4 Lilrb4a C5ar1 Sh3bgrl3 Psmd14 Igsf6 Pstpip1 S100a8 Pigq Ndufb7 Calm1 Lrg1 Zfp91 Rpsa Zwilch
Arrb2 Bcat2 Dhx9 Mxi1 Paip2 Camp Rnaseh2c Mdm2 Ceacam1 Jun Cep135 Rpl31 Cd24a Kif20a Lage3 Kmt2d Cd177 Ift140 Tmem154 S100a11 Slc2a3 Mpo Pygl Sf3a3 Bnip3
Psmb4 Arl6ip4 Uchl5 Tnk2 Pram1 Npepps Mdh2 Cstb Atg2b Mgst2 Plin2 Hspd1 Nudt1 Phf12 Cd300lf ZNRD1ASP Ei24 Nucleolin Vcp Hnrnpk Gins2 Knstrn Inhba Rhou Lcn2
Ciz1 Lrrfip2 Vasp Tmem40 Anxa2 Tmsb4x Cited2 Ubap2 Ptma Smg7 Tbc1d8 C3 Snx18 Pgm3 Kpna2 Cct6a Ncf2 Ubald2 Ramac Vamp8 Parvg Selenop Mcemp1 Rpia Pkm
AHSA2P Shisa5 Ncf4 Plcg2 Mcm7 Rpl21 Erh Nucks1 Ckap4 Nfe2l2 Ost4 Prpf19 Phpt1 Ccn3 Ndc80 Pgd H3c2 S100a6 Ranbp9 Parl Acp3 S100a4 Clta Eif5a Msrb1
Dstn Ptgs1 Cpsf1 Ndufaf2 Tmem234 Ywhaz Gapdh Rad17 Itgb2 Anp32b Tuba1a Atp6v1d Acsl5 Gdpgp1 Znhit1 Eif5 Ifi27 Dok3 H2az1 Baz1a Flna Ltv1 Cybb Gfi1 Tgfbi
Anapc13 Psmc3 Il17ra Anxa1 Mmp8 Anxa3 Rflnb H4c3 Pet100 Alox5ap Etfa Smarca5 Nrep Trappc11 Cdc123 Il1r2 Snrk Cln5 Fam107b Tuba4a

Down-regulated or lower (277):
Aco2, Adi1, Aga, Ankrd24, Ankrd27, Anp32e, Ap3s1, Arpc5l, Atp11b, Atp5f1c, Atp5f1e, Atp5if1, Atp5mc3, Atp5pd, B2m, Baz2b, Blmh, Brk1, Bsg, C1qbp, Capn7, Ccdc174, Ccl3, Ccr2, Cct2,
Cd33, Cd53, Cd93, Cdca8, Cdk16, Cdk2ap1, Cdk6, Cetn3, Chchd10, Chkb, Chsy1, Clec4d, Cmas, Cmtm7, Cnpy4, Cntd1, Colgalt1, Copb1, Cops9, Cox5a, Cox6a1, Cox6c, Cox7a2, Coxfa4, Cse1l,
Ctsg, Ctsz, Cuta, Dazap1, Dctpp1, Ddx3x, Dhdh, Dnajc10, Dnpep, Dvl1, Dynlrb1, Eef1b2, Eef1g, Eef2k, Ehd4, Eif1, Eif3e, Eif3f, Eif4a2, Eif4b, Emb, Emp3, Erbin, Ero1a, Erp29,
Exosc3, Fabp5, Faf1, Fam168b, Fam98b, Fhip2b, Fkbp3, Fnbp1l, Frat2, Fth1, Fxyd5, Gbp3, Gdi2, Gdpd3, Glipr1, Gm2a, Gng12, Gpatch4, Gpx3, Gstm2, H2aj, Hadha, Hadhb, Hexa, Hif1a,
Higd1c, Hmox2, Hnrnpa1, Hnrnpa3, Hnrnpc, Hnrnpr, Hoxa10, Hoxa9, Hpgd, Ifi209, Ifitm1, Ift38, Impdh2, Itga6, Itm2c, Laptm4a, Leng8, Lgals1, Lig1, Lmo4, Lrrc59, Ly6e, Macroh2a1, Man2a2, Man2b1,
Manf, MARC2, Mars1, Mdh1, Megf8, Milr1, Mir155, Mix23, Morf4l1, Mpnd, Mrpl16, Mrpl39, Psap, Mtm1, Mtmr9, Mycn, Myef2, Myl10, Mylk, Nap1l4, Ndrg2, Ndufa9, Ndufb10, Ndufb11, Ndufc1,
Ndufs2, Ndufs5, Neat1, Nme2, Nnt, Nop10, Nop53, Nop56, Nsun2, Nt5dc2, Nucb2, Nudcd2, Nup88, Oxct1, P4hb, Pdcd4, Pebp1, Phkb, Pik3ip1, Plac8, Plod3, Polr2m, Ppp1r14c, Prelid3b, Prr13,
Prtn3, Psat1, Psmb8, Psmb9, Psme3, Pttg1, Rabggtb, Ranbp1, Repin1, Rexo2, Zfp36, Rnf149, Rnf7, Rpf2, Rpl13, Rpl14, Rpl19, Rpl22, Rpl23, Rpl23a, Rpl26, Rpl27, Rpl28, Rpl3, Rpl36al,
Rpl37a, Rpl38, Rpl7, Rpl7a, Rpl8, Rplp1, Rplp2, Rpn1, Rps15, Rps15a, Rps19, Rps21, Rps23, Rps25, Rps26, Rps29, Rps5, SAA3P, Sars1, Sdf2, Sdhd, Selenbp1, Selenow, Sell, Sephs2,
Serpinf1, Sfr1, Sgk3, Shcbp1l, Sinhcaf, Six1, Slc39a6, Slc39a7, Slpi, Smim14, Snhg6, Snhg8, Snord104, Snrpd2, Snrpe, Snrpg, Spag7, Spata13, Srp14, Srp19, St8sia4, Sting1, Stub1, Sub1, Svip,
Tacc1, Tax1bp1, Tcp1, Tet2, Thap11, Thbs1, Thy1, Tifab, Timm13, Tle5, Tmed9, Tomm20, Trappc6b, Tspan31, Tubb2a, Ube2a, Uba52, Ubl5, Ugt1a10, Vmp1, Vpreb1a, Wdr3, Wsb1, Ybx3, Ywhaq,
Zbtb18, Zscan26

Study: GSE25911
